Gene set: Methylprednisolone succinate_SNU-423
Species: Homo sapiens
Database: Harmonizome dataset Tahoe Therapeutics Tahoe 100M Perturbation Atlas
Description: Methylprednisolone succinate perturbation in SNU-423 cell line (Tahoe Therapeutics)
Set type: drug perturbation
Association: gene-drug perturbation associations by differential expression of gene following drug perturbation
Measurement: gene expression by RNA-seq

Increased expression (100):
- FN1 (fibronectin 1)
- SOD2 (superoxide dismutase 2)
- FNDC3B (fibronectin type III domain containing 3B)
- MYH9 (myosin heavy chain 9)
- PDE10A (phosphodiesterase 10A)
- TRIO (trio Rho guanine nucleotide exchange factor)
- NAV2 (neuron navigator 2)
- DST (dystonin)
- CADM1 (cell adhesion molecule 1)
- FRMD4A (FERM domain containing 4A)
- IGFN1 (immunoglobulin like and fibronectin type III domain containing 1)
- PLOD2 (procollagen-lysine,2-oxoglutarate 5-dioxygenase 2)
- COL6A3 (collagen type VI alpha 3 chain)
- KCNMA1 (potassium calcium-activated channel subfamily M alpha 1)
- DCBLD2 (discoidin, CUB and LCCL domain containing 2)
- NAMPT (nicotinamide phosphoribosyltransferase)
- HSP90AB1 (heat shock protein 90 alpha family class B member 1)
- SFTPA2 (surfactant protein A2)
- ITGB1 (integrin subunit beta 1)
- GRIN2A (glutamate ionotropic receptor NMDA type subunit 2A)
- SDK1 (sidekick cell adhesion molecule 1)
- MSN (moesin)
- HNRNPA2B1 (heterogeneous nuclear ribonucleoprotein A2/B1)
- EXT1 (exostosin glycosyltransferase 1)
- SPTBN1 (spectrin beta, non-erythrocytic 1)
- ATXN1 (ataxin 1)
- ZNF292 (zinc finger protein 292)
- ELL2 (elongation factor for RNA polymerase II 2)
- SPARC (secreted protein acidic and cysteine rich)
- OGA (O-GlcNAcase)
- AGAP1 (ArfGAP with GTPase domain, ankyrin repeat and PH domain 1)
- GBE1 (1,4-alpha-glucan branching enzyme 1)
- STAT1 (signal transducer and activator of transcription 1)
- APLP2 (amyloid beta precursor like protein 2)
- IMMP2L (inner mitochondrial membrane peptidase subunit 2)
- LPP (LIM domain containing preferred translocation partner in lipoma)
- TNS3 (tensin 3)
- CANX (calnexin)
- EDIL3 (EGF like and discoidin domains 3)
- SEPTIN9 (septin 9)
- RBMS3 (RNA binding motif single stranded interacting protein 3)
- FNIP1 (folliculin interacting protein 1)
- FLNB (filamin B)
- EEF1A1 (eukaryotic translation elongation factor 1 alpha 1)
- VCAN (versican)
- TANC2 (tetratricopeptide repeat, ankyrin repeat and coiled-coil containing 2)
- P4HB (prolyl 4-hydroxylase subunit beta)
- MYOF (myoferlin)
- RBM39 (RNA binding motif protein 39)
- ZFAND3 (zinc finger AN1-type containing 3)
- TENT5A (terminal nucleotidyltransferase 5A)
- CEP250 (centrosomal protein 250)
- SMAD3 (SMAD family member 3)
- NDRG1 (N-myc downstream regulated 1)
- TNIP1 (TNFAIP3 interacting protein 1)
- UBA6 (ubiquitin like modifier activating enzyme 6)
- CD44 (CD44 molecule (IN blood group))
- JMJD1C (jumonji domain containing 1C)
- SPAG9 (sperm associated antigen 9)
- ANXA2 (annexin A2)
- ASAP1 (ArfGAP with SH3 domain, ankyrin repeat and PH domain 1)
- HUWE1 (HECT, UBA and WWE domain containing E3 ubiquitin protein ligase 1)
- P4HA1 (prolyl 4-hydroxylase subunit alpha 1)
- PGK1 (phosphoglycerate kinase 1)
- VMP1 (vacuole membrane protein 1)
- PCBP2 (poly(rC) binding protein 2)
- PRELID2 (PRELI domain containing 2)
- VIM (vimentin)
- YWHAZ (tyrosine 3-monooxygenase/tryptophan 5-monooxygenase activation protein zeta)
- LRRFIP1 (LRR binding FLII interacting protein 1)
- ICAM1 (intercellular adhesion molecule 1)
- FRMPD4 (FERM and PDZ domain containing 4)
- ATP13A3 (ATPase 13A3)
- DLG1 (discs large MAGUK scaffold protein 1)
- GLIS3 (GLIS family zinc finger 3)
- TPM4 (tropomyosin 4)
- SETD5 (SET domain containing 5)
- GOLGA4 (golgin A4)
- ADM (adrenomedullin)
- DIAPH2 (diaphanous related formin 2)
- UBE2E2 (ubiquitin conjugating enzyme E2 E2)
- PSD3 (pleckstrin and Sec7 domain containing 3)
- PTPN12 (protein tyrosine phosphatase non-receptor type 12)
- ZMYND8 (zinc finger MYND-type containing 8)
- RTN4 (reticulon 4)
- YEATS2 (YEATS domain containing 2)
- RBPJ (recombination signal binding protein for immunoglobulin kappa J region)
- LDHA (lactate dehydrogenase A)
- WDFY1 (WD repeat and FYVE domain containing 1)
- AKT3 (AKT serine/threonine kinase 3)
- HDAC9 (histone deacetylase 9)
- SMG1 (SMG1 nonsense mediated mRNA decay associated PI3K related kinase)
- NHS (NHS actin remodeling regulator)
- FMNL2 (formin like 2)
- ATRX (ATRX chromatin remodeler)
- RB1CC1 (RB1 inducible coiled-coil 1)
- CDK19 (cyclin dependent kinase 19)
- ABCA1 (ATP binding cassette subfamily A member 1)
- CLIC4 (CLIC family member 4)
- CDH13 (cadherin 13)

Decreased expression (100):
TMSB10, IER3, FTL, MT2A, TPT1, FTH1, GPC6, EIF1, RPL35A, RPS19, LOC112694756, RPL4, RPS24, RPS12, NPM1, RPL36A, RPL36, ARL6IP1, RPL37A, BHLHE40, ATF4, RPLP2, CYP1B1, RPL7A, RPL31,
GNAS, TMSB4X, RPS4X, RPL37, RPL14, SOX4, RPLP1, ARF1, AKAP12, CKAP2, RPS28, RPL6, DUSP12, RPL28, GABARAPL2, HMGB1, RPS14, GM2A, KANSL1L, ADIPOR1, MT1X, RPS27A, NTN4, RPL17-C18orf32, RPL12,
TMTC2, RPS3, RPL26, SOX9, RPL38, EEF1D, GOPC, EIF5B, RPL23A, CEBPB, BSG, CTSD, RPL34, RPS21, ZC3H11D, TAF7, NFE2L2, ENTPD4, PFDN4, CCT4, RSL1D1, GALC, DHTKD1, DCAF5, CALM1,
ZNF493, RPL18, MAFG, ATP5F1E, RPL35, UBB, RPL32, LOC102724023, ATP6V0E1, BZW2, GABARAP, HMGB2, H1-4, NSUN6, MIDN, PFN1, CAVIN1, POTEF, ARPP19, CPM, DDX18, HINT1, CDH11, ATXN2L, PEBP1
